6hr meloxicam
Rattus norvegicus, Enrichr library TG GATES 2020

Set type: genes differentially expressed in rat or human cells and tissues after a compound
Resource: https://toxico.nibiohn.go.jp/english/

Genes (76):
- Got1 (glutamic-oxaloacetic transaminase 1)
- Tbc1d9 (TBC1 domain family member 9)
- Ldhb (lactate dehydrogenase B)
- Otub2 (OTU deubiquitinase, ubiquitin aldehyde binding 2)
- Ppp2r1b (protein phosphatase 2 scaffold subunit A beta)
- Comp (cartilage oligomeric matrix protein)
- Ddx60 (DEXD/H-box helicase 60)
- Pip4p2 (phosphatidylinositol-4,5-bisphosphate 4-phosphatase 2)
- Igfbp1 (insulin-like growth factor binding protein 1)
- Nampt (nicotinamide phosphoribosyltransferase)
- Pld4 (phospholipase D family, member 4)
- Casp12 (caspase 12)
- Rdx (radixin)
- Msh3 (mutS homolog 3)
- Psmb9 (proteasome 20S subunit beta 9)
- Slc10a2 (solute carrier family 10 member 2)
- Bcl3 (BCL3, transcription coactivator)
- Tifab (TIFA inhibitor)
- ALDR5
- Ccdc77 (coiled-coil domain containing 77)
- Angptl4 (angiopoietin-like 4)
- Tomt (transmembrane O-methyltransferase)
- LOC100911030
- Nfam1 (NFAT activating protein with ITAM motif 1)
- Thoc5 (THO complex subunit 5)
- Fcna (ficolin A)
- RT1-CE5 (RT1 class I, locus CE5)
- Mfsd2a (MFSD2 lysolipid transporter A, lysophospholipid)
- Cystm1 (cysteine-rich transmembrane module containing 1)
- Bloc1s2 (biogenesis of lysosomal organelles complex-1, subunit 2)
- Cpt1a (carnitine palmitoyltransferase 1A)
- Cib2 (calcium and integrin binding family member 2)
- Cds2 (CDP-diacylglycerol synthase 2)
- GM20498
- Gys2 (glycogen synthase 2)
- Acly (ATP citrate lyase)
- Igll2 (immunoglobulin lambda like polypeptide 2)
- Fasn (fatty acid synthase)
- Fnip1 (folliculin interacting protein 1)
- RPS4L
- Serpina7 (serpin family A member 7)
- Pla1a (phospholipase A1 member A)
- Anxa3 (annexin A3)
- Ppm1k (protein phosphatase, Mg2+/Mn2+ dependent, 1K)
- Dyrk2 (dual specificity tyrosine phosphorylation regulated kinase 2)
- Plin3 (perilipin 3)
- Hes6 (hes family bHLH transcription factor 6)
- Mab21l3 (mab-21 like 3)
- Gck (glucokinase)
- Mid1ip1 (MID1 interacting protein 1)
- Chmp4c (charged multivesicular body protein 4C)
- Bbc3 (Bcl-2 binding component 3)
- Lyst (lysosomal trafficking regulator)
- Rapgef4 (Rap guanine nucleotide exchange factor 4)
- Tusc3 (tumor suppressor candidate 3)
- Rtn4 (reticulon 4)
- Fahd1 (fumarylacetoacetate hydrolase domain containing 1)
- Trim24 (tripartite motif-containing 24)
- Coro1a (coronin 1A)
- Plaat3 (phospholipase A and acyltransferase 3)
- Pmvk (phosphomevalonate kinase)
- Ppp1r3b (protein phosphatase 1, regulatory subunit 3B)
- Nceh1 (neutral cholesterol ester hydrolase 1)
- Msmo1 (methylsterol monooxygenase 1)
- Irx1 (iroquois homeobox 1)
- Tuba4a (tubulin, alpha 4A)
- Itsn2 (intersectin 2)
- Mis18a (MIS18 kinetochore protein A)
- Gadd45b (growth arrest and DNA-damage-inducible, beta)
- Extl1 (exostosin-like glycosyltransferase 1)
- Aif1 (allograft inflammatory factor 1)
- LOC290071 (similar to T cell receptor V-alpha J-alpha)
- Tent5a (terminal nucleotidyltransferase 5A)
- Tom1l2 (target of myb1 like 2 membrane trafficking protein)
- Plvap (plasmalemma vesicle associated protein)
- Ppcs (phosphopantothenoylcysteine synthetase)
